Gene set: BA-85-ZA57_1uM
Species: Homo sapiens
Database: Harmonizome dataset NIBR DRUG-seq U2OS MoA Box Gene Expression Profiles
Description: Dose=1uM, Pimecrolimus, Rotamase (FKBP12) Inhibitors;Calcineurin inhibitor targeting FKBP1A, PPP3CB, PPP3CC, PPP3R1, PPP3R2, PPP3CA (Novartis, 6509979)
Link: https://pubchem.ncbi.nlm.nih.gov/compound/6509979
Set type: drug perturbation
Association: gene-drug perturbation associations by differential expression of gene following drug perturbation
Measurement: gene expression by RNA-seq

Increased expression (19):
TIMM8B, EIF3H, NME1-NME2, UBC, ID1, VIM, CDC20, LOC112694756, RPL28, EGR4, GNAS, MYL2, MEA1, RPS11, HMCN1, KRT81, SF3B6, PSMC3, MRPL37

Decreased expression (3):
MYPOP, CSNK1G2, DNASE1L1
